Gene set: BRD-K33865795
Species: Homo sapiens
Database: Harmonizome dataset LINCS L1000 CMAP Chemical Perturbation Consensus Signatures
Set type: small molecule perturbation
Association: gene-small molecule associations by differential expression of gene following small molecule perturbation
Measurement: gene expression by L1000 assay

Increased expression (386):
RPL30, PDHX, IL4R, KRT83, RPLP0, DAPK1, GJC2, EPN1, PRSS22, SRCAP, MORN1, PTTG1IP, PTCRA, PNMA3, KMT2D, CHAF1B, ALDH3B1, PRKCG, KCNH4, PSKH1, CAPRIN1, CHRNA3, IDE, GLO1, KCNG2,
PITX3, PCDHA5, AQP7, TMEM131L, TONSL, SLC18A3, LIPE, SCARB1, GJA3, CAND1, WNT7A, GUCA1B, CBX2, RAB35, CRLF1, DCTD, GHSR, TRAM2, RPS14, VWA7, ATF7IP2, MRM1, GFRA3, SEM1, CAB39,
AAAS, SAMD4B, ADRB3, BCL2L10, CAMKV, MATN4, NHLH1, CRHR1, PLEKHJ1, PHKG2, CRYGC, NFX1, LOXL3, OR3A3, GRK1, RPL9, LIMK2, FOXJ1, RPS2, RFX1, ZBTB7B, IL18BP, RFX2, SOX2, PDE1B,
TJP1, PIGZ, ZNF106, OSBPL9, PSIP1, PDE9A, MYO1E, MUC16, MYCNOS, ST3GAL2, SEPTIN8, BICD2, PCDHB12, CYTH3, GYG2, GALR2, DRD5, ZC3H13, TEKT2, CHRNB2, TFDP1, SMC4, PPP2R2D, TMEM132A, WDR4,
OPLAH, TAP2, SLC9A3, OBSCN, MAD2L1BP, STMN3, ACR, SEMA3B, TAF6L, DGCR11, AGPAT3, INSRR, KLK14, CCNG1, DUSP14, PDE8A, RPL4, RPS13, CLDN9, LFNG, MPPED1, RCC1, ONECUT1, GPR132, ACAT2,
ISOC1, EEF1AKMT2, CYP1A1, IHH, PIAS3, EVX1, PRMT2, CNMD, MPI, LIM2, GPR173, FAM124B, FANCE, HAPLN2, NAAA, SEMA7A, TREML2, IFNW1, SMARCC1, UNC93B1, DDR1, CBARP, LMX1B, TJP2, MTR,
JAK3, ANKRD2, KCNQ4, PPIL6, GALNT2, RPL39, TCF3, MVB12B, FAM182A, MAPK8, TLX2, REC8, AIRE, RAB21, TSPAN8, TUBA8, KCNAB3, PRDX6, GLI1, HSPB7, KCNC2, BARX1, SH3BP1, SCAND2P, DNAAF8,
C10orf95, PTGIR, CHRNA2, PLXNB3, CAMK2A, ZNF609, CYP46A1, C1orf35, TGM5, PDIA2, LRRC41, CLDN11, GRAP, PPP1R16B, STK11, NOS1, RPS15, PLCH2, PTGER3, OPRL1, ALDH18A1, LILRB3, GABRA5, TP53I3, CASR,
IBA57, ZFTRAF1, CERS2, KCNK5, NDST2, IL21R, PPP2R5D, NCAPD3, FUT7, GET1, TSNAXIP1, MYL3, DNAI2, MC1R, TUT1, NEUROD6, U2AF1, B9D2, BORA, GDAP1L1, PRRG3, CBX6, CGB3, MFNG, SULT1B1,
RDH8, DNASE1L2, PLPPR3, PTPRU, RGS6, ABR, GJB5, A4GALT, BMP10, CAVIN2, GPX7, CLDN17, PITPNM1, APH1A, SH3GL3, TOM1L2, CASS4, PGBD5, B4GALT2, GP9, OVOL1, MYO19, NBR2, CELA2B, PML,
IGF2-AS, GRAP2, TUBA4B, COPS2, PDCD11, MBD2, PROP1, PCDHB3, UBTD1, CD80, AGPAT2, PNLIPRP1, HNF1A, YIF1B, TMEM161A, CCL18, TRMT2A, LINC01260, RPS27, SAMD14, ECPAS, DTX3, RPS3, DENND6B, PAQR6,
PSPN, CLXN, SNAPC2, DNAH3, FOXC2, AGER, HMX1, ZNF814, SNX27, AANAT, RBM19, MGAT3, SLC29A1, EDC3, KRT3, PTPRS, CORT, BOK, ENTREP3, MRTFA, MYO10, AMBRA1, GPR107, EFNA1, GATA1,
CCDC40, GBX1, SRSF7, ODAD2, HEYL, PDE6G, ESPN, PPP1R1A, FGF6, ARHGDIG, APOBEC3F, LRRC3, GPR87, SERPINB13, ZNF215, DOLPP1, UBOX5, NMUR1, CNTN2, NRL, GPR162, MYRF, OR7A10, PDCD1, B3GNT3,
CHRNA5, BECN1, NPTXR, CTDP1, MVD, DRC11, RPL27, PLXNA3, CLK2, GJA8, ABCD1, BICRA, OR10H2, SERPINE1, WNT6, PGR, TRIM25, SPTBN4, PDIA5, USP25, PADI3, LMNA, FANCC, GRIK5, NCR2,
SLC35C1, VAPB, SNN, APOL5, PHOX2B, TCF15, ARIH1, TMED9, SLC16A5, GUCA2A, TGIF2, PYY2, SYT5, HOXD11, COL11A2, MAP6D1, CCL1, CDC42EP2, RPS6KB2, SEMA4A, TNS4, NPR1, FKBP10, USP13, SSTR4,
SAA4, ERF, SLC12A4, LGI2, UCHL5, WNT4, PTGES2, CCT3, ASIC2, ALS2CL, TNPO2

Decreased expression (226):
NME1, NRIP3, TUBA1B, TSN, CROCCP3, CYP4A11, PCLO, U2AF2, MMP27, TEAD1, EPPIN, ZNF410, RPL23AP7, SNRPN, KCNJ3, RRAGB, MAP3K9, PTPRK, ADAP2, LINC00588, CSRP2, AIRIM, RAB7A, HNRNPH1, CSF2,
CEP112, TOM1L1, ZBTB6, GLRB, SUPV3L1, XYLT1, FGF12, ZNF223, ABCC8, JARID2, NFASC, ZNF302, DNAJC28, MINAR1, C10orf88, NOVA1, QSOX1, PPFIBP1, EXT1, LHFPL6, TCEAL1, WDR45B, NGFR, STX8, RAB1B,
CEMIP, MATCAP2, BBS10, CRCP, CNGB3, CA10, GSTM4, PAIP1, SYNJ2BP, HBB, DPM3, NLGN1, SPATA7, SSPN, PHYH, ZNF23, SP140L, TAF13, FKBP1A, KLF11, IL17RB, COX4I1, MSN, MYL12B, H2BC5,
GTF2E2, GEMIN8, ASB8, SCG5, KRT12, RND3, DCAF13, ATG14, EEF1A1, RAB8A, TPP1, LINC01278, LDLRAD4, FAM204A, ELAPOR1, DENR, CLCN5, LYRM4, OR2B2, FKBP4, CPB1, AGTR1, LINC00339, HADHB, PLAAT1,
SLC16A6, IST1, PIN4, MARCKSL1, PROS1, F12, ACTR3, TRPS1, NMU, HLA-F-AS1, RNF187, SERPINB1, NOL10, PTPRG, ITGA1, ASB13, SLC6A1, ZNF345, SLC2A2, SDCBP, NCKAP1, GATM, BSDC1, LYRM1, GLOD4,
GPX5, CUL5, FAM114A1, HTRA1, TFIP11, ECM1, KARS1, CYP3A4, MAF, DDX18, MSL2, KLF2, EHHADH, ARL15, CDH13, SMARCD3, HSBP1, ZNF484, LBH, HLA-DRB6, GPR17, RNF128, SEC61G, GSK3B, SIRT7,
ZFP30, YRDC, NAV2, RUBCNL, GRM5, LINC00623, FAM13A, CXCL2, KRIT1, IL13RA2, SH3BGRL3, BLZF1, AHR, CCNI, GNG11, PLPP3, ATP5ME, CCL7, FZD10, BDNF, TNIP2, VAMP4, SF3A3, GRM6, DACT1,
BBX, C1QTNF1, CDADC1, HABP2, SMG1, APPL1, CXCL14, ZIC4, ECT2, LAPTM4A, CDCP1, SPATA6, PEF1, NXT2, IKZF2, CERS6, CD68, ECHDC2, ITIH3, NPC1L1, MARCKS, COL4A3, LAMC3, ARHGEF12, SLC5A1,
VIPAS39, GPBP1L1, WDR45, NGLY1, HMGN5, FPGT, APP, WWP1, MT1E, HPS4, CCDC93, KRT84, GLB1L, ZNF675, SCGB2A2, DENND2B, EIF3L, ARHGAP5, CDC7, SCRN3, PLA1A, TBC1D9, GNG12, HMGCS2, RNPS1,
CD5L
